Organism: Homo sapiens
Source: CM4AI KOLF21J CRISPRi Gene Perturbation Atlas, Harmonizome

Up-regulated genes (216):
PCDHGA9, NAA25, TBX10, IGLL1, SLC22A14, TLR9, HOATZ, KRABD1, IDO1, PITX2, GPR12, NYX, OTP, HK3, RALGDS, VIT, CATSPERZ, GRAP, PCDHGB1, TMIGD3, AQP6, MOBP, MOS, C14orf93, SCAP,
SPMAP2L, RBP5, ZNF195, CAPNS2, GCGR, RRAGC, ADGRG1, DNAH12, KNCN, CCDC30, PCSK1, TDRD3, ATP8A2, FGF21, CD300LG, CHRND, NSUN3, OPN4, ACSL5, WFDC9, KCNJ9, OR6C3, TMEM236, PTH, SLC35H1,
ZFP82, DNAAF1, OR52P1, WNT1, NOMO1, OR11G2, USP26, PATL1, CD19, PMP2, CRELD2, TMEM212, FTSJ1, C1orf146, GET1, C7orf57, ARSG, NFE2, ASTL, CFAP47, SLC36A2, PCDHGB4, PGAM4, C10orf67, MMS22L,
CCL24, CHAF1B, YWHAH, APOC4, NCR3, MED13, UBA2, IL12RB1, MSMP, CCR7, CD300A, CFAP52, PPP2R2B, GLRA3, DEPDC7, C4orf50, CCDC154, NRIP2, LTBP2, PGPEP1L, EFNA5, CFAP99, WIPF2, HEATR5B, SLC35A1,
DTYMK, NR2F2, PSG8, GBA3, BRD3OS, RSPO3, PF4V1, PCDHA7, SNF8, FNDC10, RMND5B, INHBB, SPAG6, MS4A6A, SCGB1A1, SERPIND1, OGFOD1, SNRPG, ANKRD53, ACSM5, FOXG1, PNMA8C, SYNGR4, KIAA0319, ZPLD1,
GSC, CMTM5, CALHM3, TDO2, GNG5B, GTF2H5, TM4SF5, TSPAN1, H2AC19, OTOF, LRRC74B, MAPK12, ADAM20, ODAD1, GFI1B, MPP4, NEU4, IL12A, EGR2, ITGB1BP2, YIPF7, AANAT, ASB9, AKNAD1, SOHLH1,
GALR3, PAX6, LGR5, NUTM2A, FAIM2, PTPN20, KCNA6, VEGFD, CLDN16, ADRB3, ABCD2, BTN1A1, UBA7, GPN1, APOA1, ERVFRD-1, PAICS, NUTM2F, SCGB3A1, CHD5, CPA2, NPIPA1, LHX6, CD1D, SLC36A3,
DMRT1, PDZD9, EPGN, TBX20, CARD6, CD160, ZMYND11, ERMN, OAS2, GDPD3, MED15, RAX, PRG2, LRRD1, SMIM34, NXF2, USP50, PHOX2A, GABRD, CLDN5, C1orf185, XCL1, DEFA5, CGB7, ACKR2,
OR2A1, TEX12, SBNO1, F2RL3, CFI, NXPE2, CPO, TSPAN32, PGR, LORICRIN, TLR8, KCNN4, MS4A13, UCN, AMER2, SOAT2

Silenced gene: MESD
